Organism: Homo sapiens
Source: Harmonizome dataset NIBR DRUG-seq U2OS MoA Box Gene Expression Profiles
Set type: drug perturbation
Association: gene-drug perturbation associations by differential expression of gene following drug perturbation
Measurement: gene expression by RNA-seq

Increased expression (3):
- RPL37 (ribosomal protein L37)
- VAPA (VAMP associated protein A)
- CCT7 (chaperonin containing TCP1 subunit 7)

Decreased expression (3):
- RPS28 (ribosomal protein S28)
- SMG1 (SMG1 nonsense mediated mRNA decay associated PI3K related kinase)
- NANP (N-acetylneuraminic acid phosphatase)

Gene list: AB-99-PR28_0.1uM
Dose=0.1uM, Ribavirin, Inosine 5'-Monophosphate Dehydrogenase (IMPDH) Inhibitors;Hepatitis C virus inhibitor targeting IMPDH1 (Novartis, 37542)
Link: https://pubchem.ncbi.nlm.nih.gov/compound/37542
